Gene set: FNTA
Species: Homo sapiens
Database: Harmonizome dataset CM4AI KOLF21J CRISPRi Gene Perturbation Atlas
Description: farnesyltransferase, CAAX box, alpha. Prenyltransferases can attach either a farnesyl group or a geranylgeranyl group in thioether linkage to the cysteine residue of proteins with a C-terminal CAAX box. CAAX geranylgeranyltransferase and CAAX farnesyltransferase are heterodimers that share the same alpha subunit but have different beta subunits. This gene encodes the alpha subunit of these transferases. Alternative splicing results in multiple transcript variants. Related pseudogenes have been identified on chromosomes 11 and 13. [provided by RefSeq, May 2010] (NCBI Entrez Gene Database, 2339)
Set type: gene perturbation
Association: gene-gene perturbation associations by differential expression of gene A following perturbation of gene B
Measurement: gene expression by RNA-seq

Increased expression (1000):
ZNF302, ADAM19, TPD52L2, TRIM5, SCRIB, RHBDD3, COPS5, UGDH, FBXO46, SEL1L, VHL, KRTCAP3, YRDC, HPN, FHDC1, FAM222B, UBE2L6, CSF2RA, PDCL3, UBE2D1, NDFIP2, GNG7, RASGEF1A, BAG4, EXOSC9,
EXOSC4, LDLRAD4, PLEKHH2, MFN2, INPP5K, GATM, KIF15, SESN1, CSTB, ZNF35, DERL1, ZBTB26, PGBD5, TERF2, COQ2, RFTN2, PCDH7, ARSB, RPL27A, SS18, NRAS, AKT1, PNPT1, ZFYVE1, SACK1B,
SCG3, USP20, FGD5, PRTFDC1, EIF2B5, ZDHHC11, GPR160, WSCD1, IFT20, BICD2, CDK9, MOB3A, COG2, RPF1, RPF2, LAMTOR3, MRPS35, PITHD1, PRRC1, MYO5C, SUCLG1, UTP11, MACROH2A2, KIRREL1, MINDY2,
EEF1AKMT2, H2AC14, NSRP1, CHMP3, PECR, DDIT4, KDM1B, PPP3CA, ENO4, FKBP11, EPB41L1, CNR1, PCSK6, GAS2L3, ADCY8, CYFIP2, CSNK1G1, ZNF417, ALG5, ADAP2, ALDH3A2, PFN2, LRAT, PPAN, CCDC171,
ACOT11, SLC35E2B, RHBDD1, HS6ST2, RFNG, CAMSAP1, YY1AP1, COPS4, ENO2, COL6A2, ZNF83, NFATC4, FAM219A, KIAA0753, CSRNP3, FCHO2, PNPO, PHF1, TTC9C, SNX30, HSD17B3, ACADSB, KDF1, CREG1, CD55,
TP53I13, FAM20A, RINT1, JAK2, KLRG1, EMX1, EME1, ESYT1, FHL1, ARL4A, KLHL4, HSD17B14, HDAC6, TFB2M, ACSF3, RGS17, ZNF707, DENND4B, MUS81, RFX2, FIGNL2, SRRM3, ARHGAP23, LRRC49, LLGL2,
SPG11, INSR, RPA2, PIANP, LMTK2, KCNC1, COL11A1, B4GALT2, PCF11, ZFP69, GNPAT, BAG3, ATXN1L, ABHD8, TBC1D23, TYRO3, SLC24A2, TULP3, PRR5L, TST, PELO, ZC3H4, NUP88, LRRC3B, CDC25B,
RALB, ANXA3, PYGB, MMP19, ALG11, ALG12, IL34, CKAP2L, KLHL20, GTPBP10, GALNT1, GALNT3, SLC25A23, MICU3, OTX2, SLIT3, MED9, TET2, MICB, DHRS4, ZNF564, FLOT2, EXOC6, RPP25, MYO9A,
CDK5R1, MDFI, SH3GL2, CAB39L, IKZF1, TCEAL7, FBXL12, BMP6, PRDM15, RRP12, LIMD2, MMP25, YIF1B, TRUB1, MAGED2, SMC1B, NUDT16L1, PLP1, METTL25, ELK3, ZNF559, ATF1, GUCY2C, HERPUD2, IRS4,
NFKBIL1, FGFR4, ARHGEF16, SEMA5B, VAMP4, PLEKHB2, TNIP1, GRIA1, MED11, ZNF710, ZNF41, TNFAIP8L2-SCNM1, NCOR2, MRPL55, PPP1R11, PPP1R18, NDST3, JRKL, C4orf46, ANKRD29, IMPA1, COQ10A, RFESD, ZBTB2, ZBTB4,
MED24, RAE1, ATP6V1H, SOX9, SDHAF4, SLC2A4RG, HRH2, KDM3A, ELAC1, HNF4G, CCDC144A, BAD, NCSTN, DDX49, E2F1, RALGDS, NAMPT, SLC35D2, ASPHD1, PANX1, LCA5, MAD2L1BP, TAF6L, BBS1, SUB1,
NUBP2, POMZP3, CXCL12, GLA, TOMM34, NSF, SF3A2, SSNA1, PRRT2, ZNF251, CCDC124, GABARAPL2, DNAL4, GPR137, PDIK1L, TAF13, NCDN, TYW1, TYW3, SCAMP4, SCAMP3, L3MBTL1, XKR4, RAB3C, GPCPD1,
RPS7, SLC1A1, TSTD2, PRRC2A, NIN, PDE4D, POLR1F, PABIR2, STN1, OTULINL, MARCHF2, VPS50, MTLN, FIRRM, SPMIP6, EEF1A1, GALNT7, ABL2, ZNF532, GRID2, KRT18, FADS1, PTPRZ1, DDX52, LAMTOR4,
GPC6, CHD7, DLGAP5, ASXL2, RAPGEF6, SDAD1, TMEM41B, PTN, CMTM4, CAPZA1, THY1, SF3B6, KDM5B, BIRC6, SSR2, ZC3H14, ZBTB35, SERPINE2, TMEM117, ATP5MC2, RPS25, SH3D19, BBS9, IFITM1, WWP1,
HNRNPL, ITGA2, CPEB1, POU5F1B, GSDMB, CAMKK1, GOLGA8J, FTCDNL1, FHOD1, PSMB5, ADRA2B, FBXO11, UNC5C, WNT4, BOK, USE1, TMC5, TBKBP1, BCL3, SERPINB1, EXD3, SPRYD4, ASXL3, SPATA16, FBF1,
MPC1, ALG2, KLHL11, N4BP2L2, ZNF384, IFT46, GPHRB, KCTD15, H6PD, STOM, PBLD, MYLK4, ZFHX4, SSX2IP, CEP120, C16orf46, RGS3, SREK1, ERF, DEXI, DND1, GPR63, SVOPL, NFKBID, MARS2,
PRPH2, RNF208, DOCK8, PIR, COL9A3, RWDD2B, SLC4A5, TRAK2, ITGB4, CFAP69, TCTA, MAOA, RCE1, ZNF274, BEAN1, C6orf136, TOM1L2, MAPKAPK2, CDCA3, CRISPLD2, KLK6, ZNF333, NTF3, BMPER, KHDC1,
KLK12, HSPBP1, CALB1, DENND1C, ZCCHC14, PCBP4, MTUS1, DOCK2, GRIN3A, PPP1R14B, PCDH15, SEC14L2, COMT, NANOG, CTC1, SPATA45, LRRN2, P2RY12, COQ4, RPS20, ENTPD5, SNAPC2, SNAPC5, SNAPC4, PROCR,
MAGEE1, CBX7, B9D1, CDH12, CDH18, AFAP1L2, CLMB, TMED1, COX19, FAM20C, NPFFR2, OTUB2, TAC3, DVL2, KDM4D, SCT, FJX1, JAK3, MCAM, TAGLN3, KLF6, KLF8, MAP3K10, NMT2, MCM8,
TIGD5, TIGD6, ZFPM1, NRL, HBP1, DGCR2, CNKSR3, TBC1D13, KIF9, CXCR2, HHLA1, NUDT16, RAD51B, S100A16, MAMDC4, TNXB, SYNE1, UBQLN4, SNTA1, SV2C, DKK3, CEBPE, EDA2R, RSL1D1, DKKL1,
SLC14A1, BTN2A2, YDJC, VILL, ALPK3, MAU2, SULF1, LRRC45, MATN3, LMNA, ENDOV, FLVCR1, COIL, TMCC1, RPA1, REC8, DPEP3, SLC25A51, FICD, GPATCH2L, LGALS3BP, ACBD7, MRPL48, NEK5, CCDC8,
TRMT2B, WFIKKN1, JMJD6, JMJD7, ZNHIT2, NFS1, FEZF1, CPQ, NBPF9, TMEM259, NGFR, RASGEF1B, SMYD2, TMEM150C, B4GALT7, LIG4, HMOX1, FOXO1, ARL11, ACTR1A, ARL14EP, MCTP2, TRIM21, BAG6, RAB3IL1,
KANK3, NUP43, PTGDS, ZNF382, C1RL, AK8, AK4, ABCA12, MTG2, CACFD1, ZNF215, C19orf81, NR2E3, SLITRK3, DLG2, EPDR1, ASIP, ARMCX5, R3HCC1L, TBCEL, MGAT3, TNRC18, ATL1, PURA, FGF19,
FGF16, TLCD1, CLPSL1, TNFRSF10D, APOL2, TMEM86B, SMIM1, FAM227A, FAN1, PIK3R3, ABCD4, KCNH6, SZT2, IL10RB, CYP7B1, GPNMB, GABRG2, PPP1R3E, MSANTD4, VPS37D, VPS37B, ANXA6, BCAP31, KCTD7, NEDD4L,
MMP15, KCNK12, GPRC5C, PFN1, NMRK1, FAM171B, EFEMP2, POLH, CHRDL1, CREB5, ZNF395, WDR25, VIPR1, SNX10, TFCP2L1, STAG1, AMPD2, RDH13, FXYD2, MAFK, WDR53, G6PC3, RCN1, RHOC, HRK,
ELMOD2, MAP3K4, SETD7, ST8SIA1, SRPRB, TMEM167B, SLC27A1, ZNF568, SGCD, IDH3B, DGKE, DDX53, CNDP1, ENC1, NPW, BLOC1S5, ANKH, AARS2, ZNF30, SPAG1, TENM4, STEAP1, CLN6, EFS, STK35,
CHRNB1, HBEGF, PLXNA3, MINK1, KDM5A, IFT122, C6orf120, ZNF879, GRN, ATG4C, SYNDIG1, CLCN6, DNAJA3, MRPL20, RNF139, MYO1F, NMB, PSTK, MMP26, B3GNT5, COLQ, DDX20, ZNF155, PLEKHM3, SLC43A1,
SLC44A3, ENGASE, LARP6, TMEM128, LRRIQ4, TUSC1, ZNF691, SHB, NUDT11, KIF2A, SYCE3, SARS2, PCGF5, DPPA3, ZBTB32, MX2, CBY3, TTLL1, CCNE2, PKN3, RPS6KA4, ETNK2, CA14, TNS1, PIGP,
TMEM218, C12orf76, HAPLN4, MBTPS2, MFSD6, ZNF518B, MDFIC, TNFRSF8, CYP1B1, IRS2, RAPSN, AP2S1, PDE3A, GPLD1, ZNF189, SCN5A, CRYL1, CCDC85A, KIAA0408, DNAJC1, POC5, SIRT6, ARHGAP11A, PGAP3, OFD1,
TNFSF12, STAG3, ASPN, MORN3, SNX7, ORAI3, HLA-DPB1, APEX1, MRM1, PROCA1, MEI1, ZNF45, NOL4, FN3K, IL17RA, PTGES3L, RAP2B, LMO4, PID1, GSKIP, PTAFR, DUSP14, OPRD1, CCDC61, ANKEF1,
RNF166, ZBTB47, FDXR, ERVK3-1, STRIP1, CASP7, HYAL1, GPR158, PKP4, EHD3, EHD2, MCEE, C1orf115, LACC1, XDH, SLC16A12, ANKRD24, CELF4, DEDD, SCN2B, ASF1B, DUS3L, OGDHL, CEP63, NIPSNAP3A,
TRIP4, BMF, SKIDA1, MAP9, JAG1, CHRNE, ADAMTS5, C1orf50, C7orf25, MUTYH, GRHL1, CSRP1, PDE6D, MVK, UPRT, P3H1, MLLT11, CYB5R5, CRTC3, ABCC6, ZRSR2, RNF14, RNF11, BLACAT1, RIT2,
ZMAT1, SMOC1, MAMSTR, LRFN5, NDRG2, SRSF3, SRSF9, PIGF, WRAP73, CEP104, GUCA1A, MDP1, SAC3D1, PCOLCE, DNAI1, SPSB1, ATP13A1, IZUMO2, LIPG, RAB43, GSPT2, CAPN10, IL1RAPL2, OAS3, PEX5,
PTPRN, MBD4, SLC25A15, SNX21, ZBTB17, ZBTB16, TRIM61, SERTAD2, POLR2J3, RHOBTB1, FAM43A, ZSWIM3, NPHP4, PRADC1, RAB11FIP2, KCNG1, LYSMD2, ARHGAP1, CBLN1, RBMX2, CTU1, TAB1, IL17RB, TMEM200A, CCZ1,
CDK5, CCDC97, PHKA2, AKR1E2, SYVN1, BCL10, ERRFI1, ZNF777, MYH11, RSPH14, NAA38, BBS10, ZAN, PRRT3, PAK1IP1, RFWD3, CREB3L1, PRR19, CCDC121, MTFR1L, GMPR, TMEM179, CLSTN3, TIMM21, ZNF865,
TACR3, FIZ1, RECQL4, NPIPB11, MTMR10, ST3GAL5, CEP131, BCKDHA, PPM1J, ADPRM, ADI1, ITPR1, STPG1, C15orf40, GTF2E2, PNPLA2, PNPLA6, PNPLA8, NOXA1, KIAA1614, CFAP52, ZNF688, ZNF358, TTC7B, CNTN3,
DUSP18, COASY, KIFAP3, SYT11, GPSM1, MLANA, SPC24, TMEM170B, CCND3, HTR3A, ARAF, ADORA2B, GNB1L, ABHD14B, C11orf71, TSPAN7, RAB3D, ARMC5, EMILIN2, TMEM263, SHROOM1, ASB7, PIRT, SEPHS2, VASN,
NEURL1, TFF3, LPIN3, HUS1, NSMCE4A, MLN, SH2D2A, STX1B, DUSP7, DUSP2, SP110, SCN4B, UBXN2B, UNC5CL, PEA15, BNC2, CNNM4, PNLIPRP2, GPR34, TBC1D24, CAPN5, ZNF529, CNEP1R1, GRAMD1C, KIF13B,
LRRC75B, UCMA, ACAP1, C6orf47, COQ8B, UFD1, GOLGA6L7, EFL1, SGF29, MINDY1, UTP25, FDX2, RMC1, RACK1, SLC49A4, SHFL, LINS1, TLCD3A, AFG1L, MTARC2, ADSS1, PAK5, SKIC2, TMEM267, GATD3,
TRAPPC14, INSYN2A, CLBA1, CATSPERE, TAFAZZIN, SLC49A3, PHETA2, ODAD2, ZFTRAF1, FBXW10B, H2BC14, CCDC200, H2AC11, NUDT4B, H4C6, ARMH1, RTL10, GVQW3, CHD9NB, CCR5AS, OR56B2, NHSL3, QTMAN, SLC68A1, SAXO6

Decreased expression (281):
NDUFB7, B3GNT2, ZBTB44, ADAM23, PRKDC, SETD2, DIAPH2, AMFR, GNL2, SLC26A2, AK2, SH2D3A, SEC11C, PDIA3, CPNE3, NHS, PABPC1L, PIK3C3, TGOLN2, OCRL, LRRC40, CNTROB, LCMT1, PODXL2, STAT6,
ZDHHC13, MBOAT7, UNC79, ALAS1, LYSMD3, HSF2, PIGK, MAPK8IP3, RAB17, TSC22D1, EPHB2, TACC3, GLRA2, OXCT1, RTN4IP1, UGCG, RAC3, LONRF1, QRSL1, GRIN2D, POLD3, CCT7, SDC3, RAB18, SLC25A3,
MEGF8, CASP3, PFAS, DDX50, TERT, FASTKD4, MED15, MARVELD1, FAM161A, HIPK3, AHDC1, WDR11, ZFP1, TMED8, C22orf39, KYAT1, P2RY14, ANP32B, NIT1, TBC1D7-LOC100130357, FAM111B, RAPGEF5, IFRD1, CCDC43, PRPF38B,
SVBP, RUBCN, SPINDOC, MIPEP, MYOF, ABTB2, CGAS, ZNF787, PDSS1, GLRX2, ITFG2, MT2A, ARHGAP5, HELB, ZNF140, MAN1A2, ERGIC2, GLS, ZNG1A, MTRFR, SRD5A1, CENPA, ELP1, RPS6KB1, GPS2,
ZNF565, MOB1B, SNX3, ZYG11B, MARCHF6, ZNF708, PIN1, ATF6, SLC29A1, PRDM2, VPS13A, AIG1, NDUFS8, ARPC2, SYT6, WDR45B, SEL1L3, YEATS4, TMED3, RERE, DNAJC16, ARHGAP39, NDC1, NDUFB6, MRPL42,
ARPC3, TMED10, COX6B1, PCGF3, RAB11FIP1, FKBP8, MYH9, DHCR7, CACNA1B, SCAMP1, COPB2, RALY, NUCLEOLIN, SNX2, SENP1, SLC9D1, INTS7, CPSF6, STAG2, CALM3, MB21D2, RPS6KA2, ILRUN, ARLN, HSPA9,
PPA1, UGP2, G3BP2, NDUFA10, ZIC3, AP2M1, NAF1, NIPA2, MZT2A, ADARB2, PAK2, REXO4, GIGYF2, PLEKHG4B, AIDA, SACM1L, LDHA, ZWINT, MLH3, IREB2, ARHGAP29, FRMD5, NCAPG2, DSN1, TMEM67,
NOP10, GOT1, UBE2R2, BCL11B, APH1B, SLC60A2, AIM2, YWHAQ, RTL8A, ANAPC4, WDR12, C9orf40, ST7L, SHOC2, TRPC4AP, ORC3, BMERB1, ERCC6L2, DPY19L3, LRRK1, PHACTR1, FIBP, LY6E, FBXO16, UPP1,
ZNF32, PFDN2, SMC1A, PEX13, TCFL5, TTC8, DCUN1D4, ZBTB43, CLASP1, CCSER1, GOLIM4, ATRAID, ZNF551, RBM3, GABARAP, ZBED11, COX16, DGKZ, ISCU, GPD2, SCARB1, ZC3H7A, CHML, GPR107, GNB5,
STARD13, COA1, PPCS, MOCS2, MRTO4, LRRTM4, RRP15, RAB10, SLC35E1, GTF2H2C, AGPAT1, PTPN6, TMEM123, CRACD, HELLS, NT5DC1, ZFP91, SYNC, HDHD2, FCF1, PIM2, NOC3L, BAG5, ACTR3B, EMC4,
SPATA6, DHX36, COX8A, PTP4A2, SLC25A4, VPS29, DHTKD1, DIP2B, TACC2, FBLN1, TFAM, TMEM183A, KPNA3, IFITM2, KDM2A, PTEN, BAZ1B, CHKA, MAD2L2, MDH2, PTK2, KDM1A, ZMYM4, MRPS6, CHCHD10,
ZNRF3, WDR3, UQCRB, SLC25A13, PATJ, OSBP
